# ZEB1 SIRNA CORNEA HUMAN GSE90489 RNASEQ DOWN

Organism: Homo sapiens
Source: ChEA3 benchmark signatures
Content: genes that go down after a single transcription factor is knocked out, knocked down or overexpressed (GEO study)

Genes (72):
MT2A, SPON1, ACTN1, MT-ND4, SYNE2, SERPINF1, AUTS2, KIAA1217, MARCKSL1, FAT1, APOL6, ID1, MT-ND4L, PARP14, CLSTN2, STAT2, COL4A3, MT-ND5, LAP3, COL8A1, MT-ATP6, MT-CO1, FOSL2, SH3PXD2A, MX1,
CDON, APOL4, MT-CO2, KIF5C, MT-ND3, COL4A4, IDO1, MTRNR2L6, TNFSF10, ANO6, DDX60L, MT-ND2, RAB31, MGP, MTND4P12, HEG1, MT-CYB, MMP2, RNF213, DPYSL2, MT-CO3, NNMT, FGFR2, CPT1A, MTATP6P1,
ERAP2, ID3, ENO1, ENDOD1, EEF1A1, APOL2, NPPC, GBP1, GLUL, AHNAK, THBS2, HIF1A, COL12A1, WARS1, TNS1, MLEC, F2RL2, UTRN, MYCBP2, DENND5A, TRIM25, MT-ND6
